LJP006 MDAMB231 3H-selumetinib-0.12
Homo sapiens, Enrichr library LINCS L1000 Chem Pert

Set type: genes differentially expressed after treatment with a drug or compound
Resource: https://clue.io/

Up-regulated or higher (28):
AKR1C1 AKR1C2 AKR1C3 ARID5B BAMBI BEX4 BHLHE41 C14orf132 CXCL1 CXCL2 CXCL3 CXCL5 CXCL8 DLK1 ID3 KRT7 LTF MAGED1 NAP1L3 NEFM PEG3 PENK PIR RCAN2 SNAP25
SPARC SQLE TNS1

Down-regulated or lower (58):
- ADRB2 (adrenoceptor beta 2)
- ANXA3 (annexin A3)
- CCND1 (cyclin D1)
- CEACAM5 (CEA cell adhesion molecule 5)
- CPVL (carboxypeptidase vitellogenic like)
- CTSC (cathepsin C)
- CXCL10 (C-X-C motif chemokine ligand 10)
- CXCL11 (C-X-C motif chemokine ligand 11)
- CXCL9 (C-X-C motif chemokine ligand 9)
- DUSP4 (dual specificity phosphatase 4)
- DUSP6 (dual specificity phosphatase 6)
- EGR1 (early growth response 1)
- EGR2 (early growth response 2)
- ENC1 (ectodermal-neural cortex 1)
- ENPP1 (ectonucleotide pyrophosphatase/phosphodiesterase 1)
- EPHA2 (EPH receptor A2)
- ETV1 (ETS variant transcription factor 1)
- FOSL1 (FOS like 1, AP-1 transcription factor subunit)
- G0S2 (G0/G1 switch 2)
- GAL (galanin and GMAP prepropeptide)
- GDF15 (growth differentiation factor 15)
- GZMK (granzyme K)
- HLA-DQA1 (major histocompatibility complex, class II, DQ alpha 1)
- HMGA2 (high mobility group AT-hook 2)
- HOXA10 (homeobox A10)
- IER3 (immediate early response 3)
- ITGA6 (integrin subunit alpha 6)
- JUN (Jun proto-oncogene, AP-1 transcription factor subunit)
- LEF1 (lymphoid enhancer binding factor 1)
- LRIG1 (leucine rich repeats and immunoglobulin like domains 1)
- MAF (MAF bZIP transcription factor)
- MAFB (MAF bZIP transcription factor B)
- MAP7 (microtubule associated protein 7)
- MARCKS (myristoylated alanine rich protein kinase C substrate)
- MARCKSL1 (MARCKS like 1)
- MYC (MYC proto-oncogene, bHLH transcription factor)
- NES (nestin)
- P2RX5 (purinergic receptor P2X 5)
- PDGFA (platelet derived growth factor subunit A)
- PHLDA1 (pleckstrin homology like domain family A member 1)
- PHLDA2 (pleckstrin homology like domain family A member 2)
- PLAT (plasminogen activator, tissue type)
- PLAU (plasminogen activator, urokinase)
- PRF1 (perforin 1)
- S100A12 (S100 calcium binding protein A12)
- SFRP1 (secreted frizzled related protein 1)
- SGK1 (serum/glucocorticoid regulated kinase 1)
- SMAD3 (SMAD family member 3)
- SOX9 (SRY-box transcription factor 9)
- STX1A (syntaxin 1A)
- TBX2 (T-box transcription factor 2)
- TFF3 (trefoil factor 3)
- TGFBI (transforming growth factor beta induced)
- TIMP3 (TIMP metallopeptidase inhibitor 3)
- TLR4 (toll like receptor 4)
- TMSB15A (thymosin beta 15A)
- TRD (T cell receptor delta locus)
- TRDV3 (T cell receptor delta variable 3)
